# BRD-K85402309_dovitinib_BT20_3_h_3.33_um

Organism: Homo sapiens
Source: Harmonizome dataset LINCS L1000 CMAP Signatures of Differentially Expressed Genes for Small Molecules
Set type: small molecule perturbation
Association: gene-small molecule associations by differential expression of gene following small molecule perturbation
Measurement: gene expression by L1000 assay

Increased expression (30):
CDKN1B ESR1 XIST SCGB2A1 WIF1 CXCL14 CHI3L1 GREB1 CPM NFKBIA NEFL CA2 ATP1B1 ASMTL 1060P11.3 ABAT CEBPD BAMBI PTN DLC1 XPO7 IGHM WASHC4 SFRP1 NAV2
LAMP5 RBP1 NEFM HMG20B BEX1

Decreased expression (45):
EIF5 CSTA TMPO CCNE2 FLNB CRISP3 MGP PI3 CYP1B1 TNFSF10 COMP BIK CBR3 CPD NQO1 PGAM1 RRM2 FOXC1 PTBP3 THBS1 CEMIP S100A7 MS4A3 AKR1C1 ALDH1A3
JAG1 CLCA2 PSMD10 AKR1C2 KRT6A FAP S100A9 CTSK CEACAM6 S100P MARCKSL1 CRIP1 MAL AKR1B10 TCN1 COL10A1 EREG CTTN PERP TSPAN1
